Organism: Homo sapiens
Source: Harmonizome dataset Tahoe Therapeutics Tahoe 100M Perturbation Atlas
Set type: drug perturbation
Association: gene-drug perturbation associations by differential expression of gene following drug perturbation
Measurement: gene expression by RNA-seq

Increased expression (100):
MYH9, SOD2, COL6A3, FNDC3B, LOXL2, GBE1, ELL2, SMAD3, JARID2, SPTBN1, NAV2, TRIO, PDE4D, MMAB, NAMPT, ARHGAP21, ETS1, SEPTIN9, PALM2AKAP2, ATP13A3, HSP90AB1, DSCAM, SPAG9, APOLD1, MDM2,
PDE8A, HNRNPA2B1, AMPD3, CLTC, APAF1, FLNA, FAM13A, SLC6A6, ADAMTS16, FN1, KCNE4, RUNX1, CAMTA1, MSI2, DYNC1H1, MYOF, HIF1A, HSPA8, COG6, HDLBP, G0S2, PLOD2, MSN, PLEC, CHD1,
DST, PLPP3, BIRC6, PRKAR1A, HIVEP2, UBR5, CDPF1, CEP192, NBAS, OGA, GNAI3, EPAS1, TRPC4, UBR4, BHLHE40, SIPA1L3, NGLY1, KIAA1217, EGFR, TM9SF2, TNPO1, NPM1, PPP1R15A, OSBPL3, RPL3,
ARRDC3, RNF213, USP9X, MAP3K4, COL4A2, CDK17, SEC61A1, NEDD4L, APP, RNF19B, CLIP2, GPR107, PIK3R3, NCKAP1, ASAP1, KLF7, KDM3A, MAP2K1, TNS1, SAR1A, NDEL1, TRAM2, FRMD6, SMOX, DSPP

Decreased expression (100):
- VIM (vimentin)
- GAPDH (glyceraldehyde-3-phosphate dehydrogenase)
- COL1A1 (collagen type I alpha 1 chain)
- HLA-B (major histocompatibility complex, class I, B)
- TMSB10 (thymosin beta 10)
- AKAP12 (A-kinase anchoring protein 12)
- HSP90B1 (heat shock protein 90 beta family member 1)
- B2M (beta-2-microglobulin)
- FTL (ferritin light chain)
- RPS6 (ribosomal protein S6)
- SPARC (secreted protein acidic and cysteine rich)
- ACTG1 (actin gamma 1)
- NALF1 (NALCN channel auxiliary factor 1)
- TPT1 (tumor protein, translationally-controlled 1)
- PRKG1 (protein kinase cGMP-dependent 1)
- COL1A2 (collagen type I alpha 2 chain)
- LIMS1 (LIM zinc finger domain containing 1)
- PAPPA (pappalysin 1)
- RPLP1 (ribosomal protein lateral stalk subunit P1)
- TIMP1 (TIMP metallopeptidase inhibitor 1)
- P4HB (prolyl 4-hydroxylase subunit beta)
- MT2A (metallothionein 2A)
- TPM4 (tropomyosin 4)
- COL6A1 (collagen type VI alpha 1 chain)
- STC1 (stanniocalcin 1)
- RPS8 (ribosomal protein S8)
- SERPINE1 (serpin family E member 1)
- EIF1 (eukaryotic translation initiation factor 1)
- ADAMTS6 (ADAM metallopeptidase with thrombospondin type 1 motif 6)
- RPL35A (ribosomal protein L35a)
- HSPA5 (heat shock protein family A (Hsp70) member 5)
- POTEF (POTE ankyrin domain family member F)
- RPS19 (ribosomal protein S19)
- MARCKS (myristoylated alanine rich protein kinase C substrate)
- LGALS1 (galectin 1)
- CDH13 (cadherin 13)
- CLMP (CXADR like cell adhesion molecule)
- EMP1 (epithelial membrane protein 1)
- RPL34 (ribosomal protein L34)
- TMEM158 (transmembrane protein 158)
- WSB1 (WD repeat and SOCS box containing 1)
- HLA-A (major histocompatibility complex, class I, A)
- PTMA (prothymosin alpha)
- OXR1 (oxidation resistance 1)
- ADAMTS12 (ADAM metallopeptidase with thrombospondin type 1 motif 12)
- PDIA3 (protein disulfide isomerase family A member 3)
- S100A9 (S100 calcium binding protein A9)
- RPL37A (ribosomal protein L37a)
- RPL28 (ribosomal protein L28)
- RPL23 (ribosomal protein L23)
- MYO10 (myosin X)
- ADM (adrenomedullin)
- HMGA2 (high mobility group AT-hook 2)
- RPL9 (ribosomal protein L9)
- PFN1 (profilin 1)
- RPL31 (ribosomal protein L31)
- KTN1 (kinectin 1)
- RPLP2 (ribosomal protein lateral stalk subunit P2)
- PKM (pyruvate kinase M1/2)
- S100A6 (S100 calcium binding protein A6)
- PDE3A (phosphodiesterase 3A)
- RPL12 (ribosomal protein L12)
- MMP1 (matrix metallopeptidase 1)
- RPS13 (ribosomal protein S13)
- NPTX1 (neuronal pentraxin 1)
- TGFBI (transforming growth factor beta induced)
- KIAA1549L (KIAA1549 like)
- COL6A2 (collagen type VI alpha 2 chain)
- TIMP2 (TIMP metallopeptidase inhibitor 2)
- RPS14 (ribosomal protein S14)
- RPS12 (ribosomal protein S12)
- GREM1 (gremlin 1, DAN family BMP antagonist)
- CALR (calreticulin)
- PRRX1 (paired related homeobox 1)
- HILPDA (hypoxia inducible lipid droplet associated)
- TFPI2 (tissue factor pathway inhibitor 2)
- RPS3 (ribosomal protein S3)
- MYADM (myeloid associated differentiation marker)
- FRMD4A (FERM domain containing 4A)
- IGFBP7 (insulin like growth factor binding protein 7)
- ALCAM (activated leukocyte cell adhesion molecule)
- LMAN1 (lectin, mannose binding 1)
- LTBP1 (latent transforming growth factor beta binding protein 1)
- SAMD3 (sterile alpha motif domain containing 3)
- NUCKS1 (nuclear casein kinase and cyclin dependent kinase substrate 1)
- CAVIN1 (caveolae associated protein 1)
- TM4SF1 (transmembrane 4 L six family member 1)
- RPS16 (ribosomal protein S16)
- RPLP0 (ribosomal protein lateral stalk subunit P0)
- TMEM165 (transmembrane protein 165)
- CEMIP (cell migration inducing hyaluronidase 1)
- FOXP1 (forkhead box P1)
- RPL11 (ribosomal protein L11)
- PABPC1 (poly(A) binding protein cytoplasmic 1)
- RPL26 (ribosomal protein L26)
- CYB5R3 (cytochrome b5 reductase 3)
- RPL17-C18orf32 (RPL17-C18orf32 readthrough)
- RPL32 (ribosomal protein L32)
- DCBLD2 (discoidin, CUB and LCCL domain containing 2)
- RPL7A (ribosomal protein L7a)

Set: Rutin (trihydrate)_hTERT-HPNE
Rutin (trihydrate) perturbation in hTERT-HPNE cell line (Tahoe Therapeutics)
